Organism: Homo sapiens
Source: Enrichr library LINCS L1000 Chem Pert
Set type: genes differentially expressed after treatment with a drug or compound
Resource: https://clue.io/

Up-regulated or higher (159):
AASS, ABCA5, ABCD3, ABL1, ADAMTS7, ADH5, AFF1, AK2, AKR1C3, AMDHD2, ANKFY1, APOE, AQP1, ARHGAP33, ARHGAP35, ARID5B, ARL6IP1, ART1, ATP11A, ATP2B3, ATP5MJ, AURKA, BATF, BCLAF1, BIN2,
BSPRY, C11orf71, C1orf116, C5, CA4, CACNA1B, CACNA1I, CACNG4, CACNG5, CALU, CASQ2, CCDC59, CCKBR, CCL25, CCND2, CCR9, CD44, CDC27, CDC40, CEP104, CEP76, CFAP45, CHD8, CHKB, CIZ1,
CLCN7, CLTA, CNTN1, COL10A1, COL4A3, COPZ2, CPD, CTF1, CYLD, CYTH1, DBH, DGCR11, DHRS7, DICER1, DNAAF2, DNAH6, DSG2, DUSP5, DVL1, DYSF, EDA, EDA2R, EI24, ELF5, EN1,
EPS8L2, ESR1, FN1, FOXC2, FZD1, G6PC2, GLO1, GLP2R, GPR107, GTF2E2, H2BC4, HDAC6, HEMK1, HINT1, HNF4A, HNF4G, HOMER2, HSP90B1, HSPA1L, HSPH1, HYMAI, IER3IP1, IFNGR1, IGHM, IL16,
INKA2, IPPK, JPT2, KCND3, KDM4A, KIF18B, LAP3, LOXL3, MAP7D1, MELK, MNAT1, MPZL1, NOTCH1, NOX1, NPHP1, NPHP4, NPRL3, NPTN, NPTX1, NR0B2, NUDT21, NUDT7, ODR4, OR10H2, PAGR1,
PAX4, PGGT1B, PGR, PHGDH, PLCE1, PNP, PPCDC, PRCP, PTK2B, PTPN21, PTPRF, RAD50, RAMP2, RASL12, RGS10, RRP1B, SIRT3, SLC27A3, SMYD3, SOS2, SPAG7, SYK, TADA3, TAF1A, TAFAZZIN,
TAX1BP1, TCP10L3, TMEM97, UTP14A, WNT7A, WSB2, XBP1, ZNF148, ZNF586

Down-regulated or lower (50):
- ADAM28 (ADAM metallopeptidase domain 28)
- TIMM17B (translocase of inner mitochondrial membrane 17B)
- CDC14A (cell division cycle 14A)
- KIF14 (kinesin family member 14)
- ATXN7L1 (ataxin 7 like 1)
- NFX1 (nuclear transcription factor, X-box binding 1)
- DNAH3 (dynein axonemal heavy chain 3)
- B4GALT7 (beta-1,4-galactosyltransferase 7)
- GUSBP11 (GUSB pseudogene 11)
- FPGT (fucose-1-phosphate guanylyltransferase)
- NAV2 (neuron navigator 2)
- CASKIN2 (CASK interacting protein 2)
- AP3S2 (adaptor related protein complex 3 subunit sigma 2)
- GCAT (glycine C-acetyltransferase)
- BLNK (B cell linker)
- DENR (density regulated re-initiation and release factor)
- CD8B (CD8 subunit beta)
- CABP2 (calcium binding protein 2)
- AHNAK (AHNAK nucleoprotein)
- CTBP2 (C-terminal binding protein 2)
- DHRS9 (dehydrogenase/reductase 9)
- CEBPE (CCAAT enhancer binding protein epsilon)
- APEH (acylaminoacyl-peptide hydrolase)
- FAM114A2 (family with sequence similarity 114 member A2)
- CREBBP (CREB binding lysine acetyltransferase)
- BEX4 (brain expressed X-linked 4)
- PUM2 (pumilio RNA binding family member 2)
- GTF2IRD1 (GTF2I repeat domain containing 1)
- CGREF1 (cell growth regulator with EF-hand domain 1)
- AQP1 (aquaporin 1 (Colton blood group))
- CROCC (ciliary rootlet coiled-coil, rootletin)
- COPB2 (coat protein complex I subunit beta 2)
- HESX1 (HESX homeobox 1)
- KPLCE (KPRP N-terminal and LCE C-terminal like protein)
- ADGRB3 (adhesion G protein-coupled receptor B3)
- CENPM (centromere protein M)
- HRK (harakiri, BCL2 interacting protein)
- FAHD2A (fumarylacetoacetate hydrolase domain containing 2A)
- DHRS2 (dehydrogenase/reductase 2)
- ADAMTS9 (ADAM metallopeptidase with thrombospondin type 1 motif 9)
- GP9 (glycoprotein IX platelet)
- ATP6V1E1 (ATPase H+ transporting V1 subunit E1)
- EGFR (epidermal growth factor receptor)
- ITFG1 (integrin alpha FG-GAP repeat containing 1)
- BACE2 (beta-secretase 2)
- FAM174B (family with sequence similarity 174 member B)
- DPT (dermatopontin)
- CTNNA1 (catenin alpha 1)
- JPT2 (Jupiter microtubule associated homolog 2)
- BLOC1S1 (biogenesis of lysosomal organelles complex 1 subunit 1)

Gene list: CPC006 VCAP 6H-penfluridol-30.0
